Fluoxetine-52 mg/kg in CMC-Rat-Kidney-5d
Rattus norvegicus, Enrichr library DrugMatrix

Set type: genes differentially expressed in rat or human cells and tissues after a compound
Resource: https://ntp.niehs.nih.gov/drugmatrix/

Up-regulated or higher (305):
Rps15, Ndrg4, Cops6, Brox, Myh9, Slc38a3, Myo9b, Psma5, Rnpep, Hpn, Entpd4, Tceal9, Sat2, Man1c1, Sf3b2, Lamp1, Bri3, Hnmt, Retsat, Tprg1l, Nupr1, Clcn1, Hprt1, Ndfip1, Macroh2a1,
Slc4a11, Smcp, Selenbp1, Cyb5a, Txn1, Chst10, Jam2, Scamp4, Urod, Smpd1, Usp5, Uap1l1, Atp6v1c2, Psmc2, Plrg1, Epcam, Ppp1cb, Tpt1, Csrp1, Dhtkd1, Dstn, Mllt6, Rheb, Mpnd, Cyb561,
Copa, Creg1, G3bp2, Sod2, Cnn3, Gclc, Dis3l, Rab11a, Cisd1, Cycs, Tfam, Fem1b, Pkp4, Prss8, Cyp4a8, Acox1, Ehhadh, Dhrs11, Vdr, Isyna1, Mgll, Acaa1b, Capg, Ube2b, Rap1gap,
Pttg1ip, Tns1, Sgta, Egf, Bckdhb, Hrg, LOC103690178, Faap24, Txndc15, Capn15, Psma1, Mccc1, Plec, Ppp1cc, Sert1, Selenop, Smad5, Kmt2b, Ghdc, Slc34a2, Acss2, RGD1564906, Slc25a30, Hao2, Chkb,
Cdo1, Pyroxd2, Rpsa, Adss2, Raly, Wdr13, Anxa1, Smim7, Rps17, Grn, Dbil5, Uso1, Ppfibp1, Macrod1, Pklr, Slc6a18, Slc12a2, Dsp, Ints14, Rbm39, Slc22a12, Dapk1, Fam149b1, Itm2c, Lad1,
Bpnt1, Slc25a10, Anapc2, Pecr, Ube2j2, Man2c1, H1f0, Mogs, P4hb, Dmgdh, Gclm, Rps19, Sort1, Ibsp, Hand1, Cndp1, Bola1, Cdc50a, Mgat3, Tmem50b, Snn, Abhd14b, Pgk1, Rb1, Srsf5,
Septin4, Dek, Ctsl, Me1, Cyp2e1, Mpc1, Gstp1, Npm1, Pah, Clcnka, Snx33, Tcp1, Igfbp5, Kdelr1, Cpt1a, Slc48a1, Plpbp, Slc3a1, Plcg1, Nrbp2, Bsg, Wls, Pabir1, Cxxc5, Mtmr11,
Jade1, Popdc2, Arf4, Col4a5, Rab6a, Cnnm3, Hmga2, Oplah, Strip1, Klc1, Hmgn3, Akr1b1, Ctdsp1, Eef2, Slc27a2, Slc7a12, Slc22a2, Atp5pb, Gamt, Rab5a, Rpl23, Fam76a, Kgd4, Gsta2, Ptger3,
Pbld1, Slc38a2, Churc1, Bckdk, Cryab, Slc37a4, Atp5mc2, Emc3, Tmed2, Acads, Sypl1, Thnsl2, Acaa2, Chd1l, Ppp1r1b, Fst, Tsen34, Sptlc1, Cops4, Cnppd1, Rps3a, Mal2, Ptcd3, Ezr, Abcc4,
Cela1, Nr1h4, Odc1, Cldn3, Adora3, Trappc13, Ak3, Gpat4, Use1, Ldha, Rbis, Sostdc1, Nr1d2, Sptbn2, Nudt4, RGD1561181, Hk1, Gucy1b2, Rpl10, Anxa5, Chd4, Plekhb2, Papss1, Fat1, Tspan3,
Ahcy, Pnp, Pdk2, Mlycd, Wsb2, Espn, Sft2d2, Plau, Decr1, Exosc4, Hadh, Rpl10a, Zfp541, Rbbp7, F5, Nr1h2, L1cam, Maf1, Cbx6, Tmt1a, Tspan8, Plpp2, Eci3, Hsd11b2, Nlgn2,
Rps6, Nherf1, Ivns1abp, Ppp2r1b, Spon1, Kiaa1191, Dpp4, Pcmtd2, Aspg, Osgin1, Pccb, Crat, Fam107a, Abcb10, Rack1, Cdipt, Hnrnpk, Mrfap1, Slco1a1, S100a1, Haao, Ppfia4, Mtarc2, Nedd4l, Spp1,
Tram1, Inhbe, Snx2, Ldhal1, Hadhb

Down-regulated or lower (295):
Abcb6, Abhd17c, Acat1, Acsl4, Acta2, Acy1, Add3, Adi1, Adsl, Auh, Agxt2, Akr1a1, Alas2, Aldh6a1, Anp32a, Ap2m1, Apcs, Apoe, Apoo, Arid2, Arl8b, Arpc1a, Aspa, Atf3, Atp1b1,
Atp5f1a, Atp5f1c, Atp5f1d, Atp5mc1, Atp5mc3, Atp5mf, Atp5po, Atp6ap2, Atp6v0e2, Atp6v1a, Atp6v1c1, Banf1, Bloc1s2, Bmal1, Bnip3l, Btg2, C13h1orf115, Calml4, Carhsp1, Cavin3, Ccn2, Ccnt2, Cd63, Cd74, Cdc42,
Ces1c, Cfl1, Cib1, Cideb, Clpx, Cltrn, Cmbl, Coa5, Col4a1, Col6a3, Cops9, Cotl1, Cox18, Cox19, Cox5a, Cpeb4, Cpq, Crem, Crtap, Crym, Ctbp1, Ctsh, Cuta, Cx3cl1, Cxcl12,
Cxcl16, Dab2ip, Dao, Dcn, Dcxr, Ddc, Defb1, Degs1, Dnaaf9, Dpp7, Dusp7, Dync1li2, Dynll1, Eln, Enpep, Erp29, Etfb, Fads1, Fbln5, Fbp1, Fh, Flna, Fn3k, Folr1, Fos,
Fth1, Fuca1, Fuom, Furin, Fxyd2, G0s2, G6pc1, Gadd45a, Galm, Gatm, Gc, Gem, Ggh, Glb1, Gldc, Glod5, Gnptg, Gprc5c, Grhpr, Gsta3, Hbs1l, Hmgn1, Hnrnpm, Hspa4, Hspa5,
Hspa8, Hspe1, Id2, Id3, Idh3g, Ier2, Igfbp3, Igsf11, Inmt, Irak1, Itpa, Jun, Kcna2, Kctd6, Kifc1, Klk1b3, Kmt5a, Krt7, L3hypdh, Lactb2, Lamtor1, Lamtor2, Ldhb, Lhpp, Lman1,
LOC690109, Lrp2, Lrpap1, Luc7l2, Maf, Mapk8ip1, Mcrip2, Mdh2, Mgp, Mif, Mrpl15, Mrpl42, Mrps12, Mrps33, Msmo1, Msrb1, Mvd, Nat8f3, Ndrg1, Ndufa10l1, Ndufa3, Ndufb11, Ndufb7, Ndufb8, Ndufs2,
Ndufv2, Nfe2l2, Ninj1, Nme2, Nr0b2, Nrep, Nudt16l1, P4ha1, Park7, Parp16, Pef1, Per1, Pgam1, Pitpnb, Plac8, Pmpca, Pmvk, Pnrc1, Podxl, Ppa1, Ppp1ca, Ppp1r1a, Ppp2cb, Prdx1, Prph,
Prxl2b, Psat1, Psmb4, Psph, Ptgds, Pts, Pxmp2, Ran, Rarres2, Rbms2, Rbp1, Ren, RGD1563521, RGD1565157, Rin2, Rnf10, Rnf5, Rnls, Rnps1, Rpl12, Rpl29, Rpl32, Rpl35a, Rpl6, Rps10,
Rps11, Rps20, Rsrc2, RT1-Da, S100a16, Samm50, Sar1b, Scnm1, Scoc, Sdhb, Serbp1, Slc16a1, Slc17a5, Slc19a1, Slc25a25, Slc25a4, Slc29a3, Slc35b4, Slc3a2, Slc40a1, Slc4a4, Slc7a7, Snrpb, Snw1, Sod1,
Sparc, Spp2, Srrm2, Stmn1, Stmp1, Stx7, Sub1, Dst, Tagln, Tagln2, Tardbp, Tff3, Tfrc, Thap4, Timm8a1, Tmed7, Tmem150a, Tmem252, Tmem256, Tmem51, Tnc, Top1, Tpm2, Trak1, Trappc1,
Tsc22d1, Tsc22d3, Tsc22d4, Tst, Tuba1b, Ubl3, Ubqln1, Ucp1, Ugdh, UGT1A6, Uqcc2, Uqcrc2, Uqcrh, Vim, Vps29, Wdr1, Wdr83os, Zfp354a, Zfp36, Zfp36l1
